CPC006 SKLU1 6H-ym-155-0.31
Homo sapiens, Enrichr library LINCS L1000 Chem Pert

Set type: genes differentially expressed after treatment with a drug or compound
Resource: https://clue.io/

Up-regulated or higher (114):
- ABCA5 (ATP binding cassette subfamily A member 5)
- ABCA6 (ATP binding cassette subfamily A member 6)
- ACSBG1 (acyl-CoA synthetase bubblegum family member 1)
- ADAM11 (ADAM metallopeptidase domain 11)
- ADAMTS7 (ADAM metallopeptidase with thrombospondin type 1 motif 7)
- AMDHD2 (amidohydrolase domain containing 2)
- AP1S1 (adaptor related protein complex 1 subunit sigma 1)
- AP2S1 (adaptor related protein complex 2 subunit sigma 1)
- APOE (apolipoprotein E)
- AQP1 (aquaporin 1 (Colton blood group))
- ARC (activity regulated cytoskeleton associated protein)
- ARHGAP19 (Rho GTPase activating protein 19)
- ARHGAP28 (Rho GTPase activating protein 28)
- ARHGAP35 (Rho GTPase activating protein 35)
- ARHGEF3 (Rho guanine nucleotide exchange factor 3)
- ARID3B (AT-rich interaction domain 3B)
- ARID5B (AT-rich interaction domain 5B)
- ARSD (arylsulfatase D)
- ASMTL (acetylserotonin O-methyltransferase like)
- ATP11A (ATPase phospholipid transporting 11A)
- ATP1A1 (ATPase Na+/K+ transporting subunit alpha 1)
- ATP2B1 (ATPase plasma membrane Ca2+ transporting 1)
- ATP2C1 (ATPase secretory pathway Ca2+ transporting 1)
- ATP5F1D (ATP synthase F1 subunit delta)
- ATRX (ATRX chromatin remodeler)
- BLTP2 (bridge-like lipid transfer protein family member 2)
- BTF3P11 (basic transcription factor 3 pseudogene 11)
- CA4 (carbonic anhydrase 4)
- CACNG4 (calcium voltage-gated channel auxiliary subunit gamma 4)
- CACNG5 (calcium voltage-gated channel auxiliary subunit gamma 5)
- CALU (calumenin)
- CAPZA2 (capping actin protein of muscle Z-line subunit alpha 2)
- CARMIL1 (capping protein regulator and myosin 1 linker 1)
- CCHCR1 (coiled-coil alpha-helical rod protein 1)
- CCL18 (C-C motif chemokine ligand 18)
- CCR9 (C-C motif chemokine receptor 9)
- CD244 (CD244 molecule)
- CD44 (CD44 molecule (IN blood group))
- CDKL3 (cyclin dependent kinase like 3)
- CEP72 (centrosomal protein 72)
- CHD7 (chromodomain helicase DNA binding protein 7)
- CLDN7 (claudin 7)
- CLIP1 (CAP-Gly domain containing linker protein 1)
- COL1A1 (collagen type I alpha 1 chain)
- COPZ2 (coat protein complex I subunit zeta 2)
- CPD (carboxypeptidase D)
- CUL5 (cullin 5)
- DCAF11 (DDB1 and CUL4 associated factor 11)
- DDX4 (DEAD-box helicase 4)
- DERA (deoxyribose-phosphate aldolase)
- DNAI2 (dynein axonemal intermediate chain 2)
- DPM2 (dolichyl-phosphate mannosyltransferase subunit 2, regulatory)
- DSG2 (desmoglein 2)
- EMC7 (ER membrane protein complex subunit 7)
- EN1 (engrailed homeobox 1)
- ENDOU (endonuclease, poly(U) specific)
- FAM149B1 (family with sequence similarity 149 member B1)
- FBXL12 (F-box and leucine rich repeat protein 12)
- FPGS (folylpolyglutamate synthase)
- GLB1L (galactosidase beta 1 like)
- GPATCH1 (G-patch domain containing 1)
- GPR107 (G protein-coupled receptor 107)
- HACL2 (2-hydroxyacyl-CoA lyase 2)
- HDAC6 (histone deacetylase 6)
- HIGD2A (HIG1 hypoxia inducible domain family member 2A)
- HLF (HLF transcription factor, PAR bZIP family member)
- HSD17B11 (hydroxysteroid 17-beta dehydrogenase 11)
- HUNK (hormonally up-regulated Neu-associated kinase)
- IFNAR1 (interferon alpha and beta receptor subunit 1)
- IL13RA1 (interleukin 13 receptor subunit alpha 1)
- KDM3A (lysine demethylase 3A)
- KERA (keratocan)
- KIF2C (kinesin family member 2C)
- KIF5C (kinesin family member 5C)
- KLF3-AS1 (KLF3 antisense RNA 1)
- KLHL26 (kelch like family member 26)
- KLHL9 (kelch like family member 9)
- LAP3 (leucine aminopeptidase 3)
- LRRC14 (leucine rich repeat containing 14)
- MCTP1 (multiple C2 and transmembrane domain containing 1)
- ME2 (malic enzyme 2)
- MTERF3 (mitochondrial transcription termination factor 3)
- NAP1L1 (nucleosome assembly protein 1 like 1)
- NOTCH1 (notch receptor 1)
- NR0B1 (nuclear receptor subfamily 0 group B member 1)
- NR0B2 (nuclear receptor subfamily 0 group B member 2)
- NRG1 (neuregulin 1)
- NUDT21 (nudix hydrolase 21)
- OGFRL1 (opioid growth factor receptor like 1)
- PHKB (phosphorylase kinase regulatory subunit beta)
- PIGH (phosphatidylinositol glycan anchor biosynthesis class H)
- PLCE1 (phospholipase C epsilon 1)
- PNMA2 (PNMA family member 2)
- POLR1C (RNA polymerase I and III subunit C)
- PTK2B (protein tyrosine kinase 2 beta)
- PTPN1 (protein tyrosine phosphatase non-receptor type 1)
- PTPN2 (protein tyrosine phosphatase non-receptor type 2)
- RAD51C (RAD51 paralog C)
- REEP5 (receptor accessory protein 5)
- SMNDC1 (survival motor neuron domain containing 1)
- TAF4 (TATA-box binding protein associated factor 4)
- TBC1D1 (TBC1 domain family member 1)
- TBXA2R (thromboxane A2 receptor)
- TM4SF1 (transmembrane 4 L six family member 1)
- UBE2C (ubiquitin conjugating enzyme E2 C)
- UBQLN2 (ubiquilin 2)
- XK (X-linked Kx blood group antigen, Kell and VPS13A binding protein)
- ZBTB35 (zinc finger and BTB domain containing 35)
- ZKSCAN5 (zinc finger with KRAB and SCAN domains 5)
- ZNF148 (zinc finger protein 148)
- ZSCAN5A (zinc finger and SCAN domain containing 5A)
- ZSWIM1 (zinc finger SWIM-type containing 1)
- ZWILCH (zwilch kinetochore protein)
- ZWINT (ZW10 interacting kinetochore protein)

Down-regulated or lower (52):
- GP6 (glycoprotein VI platelet)
- CAPRIN1 (cell cycle associated protein 1)
- CD47 (CD47 molecule)
- ACTR5 (actin related protein 5)
- PHGDH (phosphoglycerate dehydrogenase)
- RPAP1 (RNA polymerase II associated protein 1)
- C14orf93 (chromosome 14 open reading frame 93)
- ATP6V0C (ATPase H+ transporting V0 subunit c)
- PWP1 (PWP1 homolog, endonuclein)
- FEV (FEV transcription factor, ETS family member)
- GZMK (granzyme K)
- CCL18 (C-C motif chemokine ligand 18)
- GNB1L (G protein subunit beta 1 like)
- MAP2K2 (mitogen-activated protein kinase kinase 2)
- CRB1 (crumbs cell polarity complex component 1)
- COPB2 (coat protein complex I subunit beta 2)
- DUSP4 (dual specificity phosphatase 4)
- BMAL1 (basic helix-loop-helix ARNT like 1)
- ATXN1 (ataxin 1)
- AKAP9 (A-kinase anchoring protein 9)
- LOC100170939
- BTBD7 (BTB domain containing 7)
- CASP10 (caspase 10)
- ADAM18 (ADAM metallopeptidase domain 18)
- DLK2 (delta like non-canonical Notch ligand 2)
- ACTB (actin beta)
- MELK (maternal embryonic leucine zipper kinase)
- MISP (mitotic spindle positioning)
- NOC2L (NOC2 like nucleolar associated transcriptional repressor)
- KCND3 (potassium voltage-gated channel subfamily D member 3)
- KAZN (kazrin, periplakin interacting protein)
- OXCT1 (3-oxoacid CoA-transferase 1)
- CD164 (CD164 molecule)
- MTMR7 (myotubularin related protein 7)
- ATXN7L1 (ataxin 7 like 1)
- ANAPC5 (anaphase promoting complex subunit 5)
- METTL4 (methyltransferase 4, N6-adenosine)
- NGRN (neugrin, neurite outgrowth associated)
- BIN1 (bridging integrator 1)
- CTDSP1 (CTD small phosphatase 1)
- TRAM2 (translocation associated membrane protein 2)
- AOX1 (aldehyde oxidase 1)
- PIK3C2B (phosphatidylinositol-4-phosphate 3-kinase catalytic subunit type 2 beta)
- ELAVL4 (ELAV like RNA binding protein 4)
- CTDP1 (CTD phosphatase 1)
- BTC (betacellulin)
- TBC1D31 (TBC1 domain family member 31)
- EIF4EBP1 (eukaryotic translation initiation factor 4E binding protein 1)
- CTSE (cathepsin E)
- ELAVL1 (ELAV like RNA binding protein 1)
- MUC1 (mucin 1, cell surface associated)
- SCP2 (sterol carrier protein 2)
